Organism: Homo sapiens
Source: Enrichr library LINCS L1000 Chem Pert
Set type: genes differentially expressed after treatment with a drug or compound
Resource: https://clue.io/

Up-regulated or higher (83):
KDM4C COX7B MROH9 ACTL7A TFPI AGL ZWILCH LCN2 JAK3 RBM23 ITSN1 DDB1 VCL KHDRBS3 DCAF6 IMPG1 COL10A1 KBTBD11 CHML LHX1 COCH INTS9 ARHGAP12 PTPRA IL16
HTR3A COLQ ZSCAN18 CRHR2 GABRA6 ARF6 ADAP1 IGFBP1 ITM2B RAB11FIP2 ABCA5 AKR1B1 CCNC C6orf62 ULK2 ADAMTS8 CDC14B PRL DYNC1LI2 NCKAP1 DPYSL4 ABCA6 EPHA3 GNL3L PEG10
CD68 ASB4 COIL ECPAS FBXO11 EHBP1 IDS COX7A2 CYP2E1 ITGB3 CTSL ENTPD7 KAT7 TAF7L CLN5 SNCA PRY KERA PPARG ACSF2 VIPAS39 NFKBIB FASTKD1 KIAA0319L APMAP
CUL9 AK2 FGA CLCNKB APOF SLC27A3 ABHD2 RASA1

Down-regulated or lower (97):
AAK1, ABCG1, ACAP1, ACAT2, ACOX1, ACSL5, ADCY2, ADK, ADM, AGPAT5, AK1, AKAP13, ANGPT2, ANK2, ARTN, ATG9A, ATP5MJ, ATP9B, BABAM2, BAHD1, BCL6, BECN1, BHMT2, BTK, BTRC,
CACNB1, CAPZB, CASP3, CCDC6, CCDC92, CCHCR1, CDC27, CHN2, CHRNG, CLCN7, CLDN15, COASY, CORO1A, CREB3L1, CRY2, CST8, CSTF1, CXCR4, CYB5B, CYP2R1, CYP4A11, DBP, DLGAP1, DNTTIP2, EIF4B,
ETS2, EXT1, FBXO5, FMO2, FRZB, GAP43, GART, GAS1, GFI1B, GNAS, GYG2, GYPA, HCG4B, HMBS, HMGCS1, IGF1R, INPP1, KHDC4, KIF20A, LAMA3, LIN7A, LINC01558, LSR, MAMLD1, MBTPS1,
MMP1, NALF2, NFE2L2, NPRL2, NUP93, OTUB1, PGAP4, PLA2G4A, PPIG, PRB1, PSME2, PSME3IP1, PTP4A2, RAC2, RARB, REX1BD, RXYLT1, SATB1, STX1A, TMEM109, TPD52L2, WASF3

Set: CPC009 A549 24H-BRD-A85891951-10.0
